Organism: Homo sapiens
Source: Harmonizome dataset Carcinogenome Chemical Perturbation Carcinogenicity Signatures
Set type: small molecule perturbation
Association: gene-small molecule perturbation associations by differential expression of gene following small molecule perturbation
Measurement: gene expression by L1000 assay

Increased expression (23):
CNRIP1 HMGCR INSIG1 RBKS SLC2A6 ZNF451 ALDOC ELOVL6 SH3D19 TMEM97 PRAF2 AGR2 PROS1 SQSTM1 NME3 SREBF1 ACLY S100A4 FBXO11 HMCES FADS2 DTD1 NCK1

Decreased expression (32):
NT5DC2, GNAS, CNDP2, CYCS, NSDHL, CALM2, DHRS7, HMGN2, TOR1A, COG7, ATP5PF, ADGRF5, VBP1, ZNF274, RPL38, AOC3, MTARC1, FAIM, LHX2, LAMP3, CANT1, FOXM1, A2M, MSN, NELFCD,
DUSP9, TUBA1C, F8A2, EIF2B2, TUBA1B, MT-ND5, SMC1A

Gene list: CRCGN017_MCF10A.TP53.M_24H:P05
reserpine 33.74 um perturbation at 24 h in MCF10A.TP53.M (Carcinogenome)
